# LJP005 HT29 24H-dasatinib-3.33

Organism: Homo sapiens
Source: Enrichr library LINCS L1000 Chem Pert
Set type: genes differentially expressed after treatment with a drug or compound
Resource: https://clue.io/

Up-regulated or higher (165):
CDKN1B, BTG1, ATP5MC2, TSC22D3, ACKR3, STXBP1, PDLIM5, LPP, CYB5R2, DDX17, ARMCX1, UQCRB, MXI1, SH3BGRL, ADH1C, ALDH5A1, STAT6, RPL39L, SUCLG2, CCL18, CRYAB, TUSC3, RPS4Y1, TPD52L1, CBLB,
DDX3Y, ABCA5, TNS1, SEL1L3, KRT23, SELENOP, CD36, IDO1, KRT7, PLCB4, ATP9A, RNASE1, VTCN1, FAM13A, TNFSF10, KRT19, JUN, ECHDC2, TSPYL5, SLC6A14, AGR2, KRT14, CP, WDTC1, PTPRK,
SIDT2, FAXDC2, N4BP2L1, ALDH1A1, SESN1, TRIM2, RAB9A, GRAMD2B, CCNG2, GPX3, GALNT12, CTTN, MTUS1, CELF2, RARRES1, ST6GALNAC2, MVP, TPP1, PCMTD2, MAOA, PEBP1, PDGFD, GOLPH3L, VAT1, PBX1,
IDH1, GPNMB, HNMT, IFI27, FUCA1, F13A1, SLC2A10, IKZF1, FOXO3, ELF1, PDLIM1, ASAH1, NDRG2, CXCL13, GSN, ERBB3, PBXIP1, PSAP, GABRP, TXNIP, MINDY1, LGMN, TACSTD2, DUSP3, AQP1,
TMEM135, TRPM4, TBC1D9, DSP, WIPI1, RTN3, IGBP1, ERBB2, ALDH2, PDCD4, SLC15A2, TUBA1A, REG1A, PPFIBP2, SLC34A2, IRS2, PIK3IP1, PRR15L, TSPAN3, KDM3A, NUPR1, MATN2, VPS13C, ST6GAL1, TTC39A,
CFB, ANXA4, H2AC6, SOX4, FOXO4, SPINT2, DEFB1, CCL13, CD24, CYP4B1, VWA5A, LCN2, TRAPPC6A, MAF, WLS, SELENBP1, APOD, GOLGA8H, GOLGA8A, CAST, RAB40B, SCPEP1, PROS1, GOLGA8B, ANK3,
GPR137B, SLC4A4, PDZK1IP1, RSRP1, GSTT1, EFNA1, YPEL5, SLC35E2B, C14orf132, SLPI, CCPG1, LY75, CAT, CFD, FOLR1

Down-regulated or lower (100):
- PAICS (phosphoribosylaminoimidazole carboxylase and phosphoribosylaminoimidazolesuccinocarboxamide synthase)
- GRWD1 (glutamate rich WD repeat containing 1)
- FOSL1 (FOS like 1, AP-1 transcription factor subunit)
- BIRC5 (baculoviral IAP repeat containing 5)
- HELLS (helicase, lymphoid specific)
- OIP5 (Opa interacting protein 5)
- KIF15 (kinesin family member 15)
- CEMIP (cell migration inducing hyaluronidase 1)
- TEAD4 (TEA domain transcription factor 4)
- DCN (decorin)
- ADM (adrenomedullin)
- SNRPB (small nuclear ribonucleoprotein polypeptides B and B1)
- MYBL2 (MYB proto-oncogene like 2)
- RAD51AP1 (RAD51 associated protein 1)
- COL1A1 (collagen type I alpha 1 chain)
- RFC2 (replication factor C subunit 2)
- CACYBP (calcyclin binding protein)
- EZH2 (enhancer of zeste 2 polycomb repressive complex 2 subunit)
- CDCA4 (cell division cycle associated 4)
- CDC25A (cell division cycle 25A)
- FAM216A (family with sequence similarity 216 member A)
- DBF4 (DBF4-CDC7 kinase regulatory subunit)
- CEP55 (centrosomal protein 55)
- THBS1 (thrombospondin 1)
- NPM3 (nucleophosmin/nucleoplasmin 3)
- CCNE2 (cyclin E2)
- MCM6 (minichromosome maintenance complex component 6)
- NCAPG (non-SMC condensin I complex subunit G)
- TRIP13 (thyroid hormone receptor interactor 13)
- NOP16 (NOP16 nucleolar protein)
- MCM5 (minichromosome maintenance complex component 5)
- HPRT1 (hypoxanthine phosphoribosyltransferase 1)
- CCT5 (chaperonin containing TCP1 subunit 5)
- SRM (spermidine synthase)
- AREG (amphiregulin)
- GINS3 (GINS complex subunit 3)
- ORC6 (origin recognition complex subunit 6)
- EIF2S1 (eukaryotic translation initiation factor 2 subunit alpha)
- FJX1 (four-jointed box kinase 1)
- EREG (epiregulin)
- NT5DC2 (5'-nucleotidase domain containing 2)
- COL5A2 (collagen type V alpha 2 chain)
- SKP2 (S-phase kinase associated protein 2)
- DDX39A (DExD-box helicase 39A)
- RRM2 (ribonucleotide reductase regulatory subunit M2)
- RFC3 (replication factor C subunit 3)
- XIST (X inactive specific transcript)
- GINS1 (GINS complex subunit 1)
- AEBP1 (AE binding protein 1)
- TMEM158 (transmembrane protein 158)
- COL1A2 (collagen type I alpha 2 chain)
- TRH (thyrotropin releasing hormone)
- BOP1 (BOP1 ribosomal biogenesis factor)
- CDC6 (cell division cycle 6)
- EIF5A (eukaryotic translation initiation factor 5A)
- IGFBP5 (insulin like growth factor binding protein 5)
- MCM10 (minichromosome maintenance 10 replication initiation factor)
- ASF1B (anti-silencing function 1B histone chaperone)
- MCM7 (minichromosome maintenance complex component 7)
- CD34 (CD34 molecule)
- CDK1 (cyclin dependent kinase 1)
- GINS2 (GINS complex subunit 2)
- EGR1 (early growth response 1)
- CDC7 (cell division cycle 7)
- EXO1 (exonuclease 1)
- NR3C1 (nuclear receptor subfamily 3 group C member 1)
- FKBP4 (FKBP prolyl isomerase 4)
- DSCC1 (DNA replication and sister chromatid cohesion 1)
- KLHL7 (kelch like family member 7)
- PHLDA1 (pleckstrin homology like domain family A member 1)
- POLE2 (DNA polymerase epsilon 2, accessory subunit)
- ARG2 (arginase 2)
- MCM4 (minichromosome maintenance complex component 4)
- CDC45 (cell division cycle 45)
- FEN1 (flap structure-specific endonuclease 1)
- ODC1 (ornithine decarboxylase 1)
- SHCBP1 (SHC binding and spindle associated 1)
- TYMS (thymidylate synthetase)
- EIF4EBP1 (eukaryotic translation initiation factor 4E binding protein 1)
- CHEK1 (checkpoint kinase 1)
- MAD2L1 (mitotic arrest deficient 2 like 1)
- VRK1 (VRK serine/threonine kinase 1)
- EIF1AX (eukaryotic translation initiation factor 1A X-linked)
- ATAD2 (ATPase family AAA domain containing 2)
- CTNNAL1 (catenin alpha like 1)
- PBK (PDZ binding kinase)
- DONSON (DNA replication fork stabilization factor DONSON)
- BCAT1 (branched chain amino acid transaminase 1)
- CENPU (centromere protein U)
- DTL (denticleless E3 ubiquitin protein ligase adapter)
- TIPIN (TIMELESS interacting protein)
- PRIM1 (DNA primase subunit 1)
- DUSP5 (dual specificity phosphatase 5)
- DHFR (dihydrofolate reductase)
- LMNB1 (lamin B1)
- CCNA2 (cyclin A2)
- SPARC (secreted protein acidic and cysteine rich)
- RFC5 (replication factor C subunit 5)
- KIF4A (kinesin family member 4A)
- MCM2 (minichromosome maintenance complex component 2)
